Gene set: CPC006 OV7 6H-4-demethoxydaunorubicin hydrochloride (65)-0.08
Species: Homo sapiens
Database: Enrichr library LINCS L1000 Chem Pert
Set type: genes differentially expressed after treatment with a drug or compound
Resource: https://clue.io/

Up-regulated or higher (60):
CTRL, BMP2K, XBP1, DDB2, BCL10, PEA15, IGFBP2, CRB1, GTF2H2B, STXBP1, STX1A, CD24, CTTN, EPB41L3, CD207, B3GALT1, KLHL21, HDGFL3, AQP1, ACTN4, AMZ2, EPB41L1, REX1BD, AAK1, SYK,
IFNA2, FXR1, PDIA6, H2AC11, WEE1, ARL6IP1, ARL4A, BNC2, AP3S2, AZIN1, BRCA2, PPIG, BCKDK, C1GALT1, HYMAI, DCUN1D4, TMEM267, UBTD1, CHUK, ATG10, ASGR2, EIF4B, CIRBP, RAB27A, XPO7,
DTL, ARID5B, EMC7, CLDN7, AGO2, CD40, CELSR1, ANK2, DHRS7, DNTTIP2

Down-regulated or lower (118):
ACTL7A, ADAM23, ADCY9, AFF1, AOX1, APBA1, ARHGDIA, ARID4B, ARIH1, ASB8, ASMTL, ATP6V0E1, ATXN1, ATXN2L, BCAR3, BEX4, BMP10, BNIP3, C1orf35, CACNB2, CALCRL, CCL5, CD33, CD80, CFAP68,
CHAC1, CLCNKB, CLDN15, CLN8, COPS7B, COPS8, CPN2, CPOX, CTSE, CUL4B, CYP51A1, DDR2, DMWD, DNPH1, DPF2, DPY19L2P2, EHMT1, ELAVL1, ENDOU, EPOR, FAM153A, FRZB, FSD1, FTSJ1, GAPDH,
GCLC, GNG5, GPATCH3, HAVCR1, HFE, IDUA, IGF2R, IGHM, IL27RA, IMPDH1, INVS, IQGAP1, ITGA4, ITGB5, ITIH4, ITPKA, ITPR1, KAZN, KBTBD11, KCNK15, KLK3, KNOP1, LARP1, LDLRAP1, LIMK2,
LRRC41, MARS1, MLEC, MTCL1, NCKAP1, NPEPL1, NPR1, OR10J1, PCLAF, PDK3, PKLR, PMAIP1, PPP2R5B, PPP2R5D, PPWD1, PRAMEF11, PRAMEF12, PSG3, PTGES, PWP1, RB1, REEP4, RNF34, RPA1, RREB1,
SCYL3, SIGLEC8, SLC14A2, SPICE1, SULT1E1, TBC1D16, TBPL1, TDRD3, TEAD3, TFEB, TMEM106C, TNPO2, UBR7, UCP3, XK, ZKSCAN5, ZNF821, ZNF83
